BRD-K30849099_-666_PC3_24.0_h_10.0_um
Homo sapiens, Harmonizome dataset LINCS L1000 CMAP Signatures of Differentially Expressed Genes for Small Molecules

Set type: small molecule perturbation
Association: gene-small molecule associations by differential expression of gene following small molecule perturbation
Measurement: gene expression by L1000 assay

Increased expression (28):
- 1060P11.3
- ATF3 (activating transcription factor 3)
- BEX1 (brain expressed X-linked 1)
- CBS (cystathionine beta-synthase)
- CHGB (chromogranin B)
- CYTIP (cytohesin 1 interacting protein)
- DNAJC6 (DnaJ heat shock protein family (Hsp40) member C6)
- GAGE3
- GPM6A (glycoprotein M6A)
- GRIA2 (glutamate ionotropic receptor AMPA type subunit 2)
- HIC2 (HIC ZBTB transcriptional repressor 2)
- IER5 (immediate early response 5)
- IGKC (immunoglobulin kappa constant)
- IL7R (interleukin 7 receptor)
- INSM1 (INSM transcriptional repressor 1)
- JUN (Jun proto-oncogene, AP-1 transcription factor subunit)
- MFSD12 (major facilitator superfamily domain containing 12)
- MMP9 (matrix metallopeptidase 9)
- MT1E (metallothionein 1E)
- MT1F (metallothionein 1F)
- MT1G (metallothionein 1G)
- MT1H (metallothionein 1H)
- MYCN (MYCN proto-oncogene, bHLH transcription factor)
- PTPRC (protein tyrosine phosphatase receptor type C)
- RTN1 (reticulon 1)
- SCG5 (secretogranin V)
- SDC2 (syndecan 2)
- SERPINA1 (serpin family A member 1)

Decreased expression (40):
ADIRF, ANK3, ARMCX6, ATP1B1, BACE2, CDK1, CDK4, CDKN1C, CSTA, CTSH, CYP4B1, DEFB1, DLD, DUSP4, DUSP6, FIS1, HLTF, HMGA2, HOXA10, KAT6B, KCNJ15, LUM, LXN, MARCKSL1, MBP,
MET, NME4, NPY, PCNA, PLAAT4, PSPH, PXMP2, RNASE4, STEAP1, TCN1, TESC, TMEM47, TOMM70, UBE2A, UBE2C
